SA-247384
Homo sapiens, Enrichr library LINCS L1000 Chem Pert Consensus Sigs

Set type: genes differentially expressed after treatment with a drug or compound
Resource: https://maayanlab.cloud/sigcom-lincs/#/Download

Up-regulated or higher (248):
GTF2H5, ANG, SAT1, ADD3, GRK5, GCHFR, PLA2G2A, AOX1, GBP2, ENC1, LTA4H, BST2, TMSB15A, GALNT6, ZNF586, GDF15, IFITM2, PSMB9, ARGLU1, CYB5A, MLLT11, CD93, BEX1, F12, F2RL1,
LRP4, FERMT2, DYNLT3, CLDN5, ELOVL6, SLC25A37, G0S2, LIMCH1, CLIC1, NEBL, SCD, CYP26B1, RRAS, TM4SF1, CYP1B1, COLEC12, IGF2BP3, APOLD1, LTBP1, CFB, AHNAK, DHRS3, SLC67A1, VIM, RGS10,
CXCL8, B4GALT6, ALDH3A2, DPYD, GPRC5A, FADS2, TNNC1, CLDN3, CAMK2N1, SEMA3C, CDC25B, FHL1, ADA, CRABP2, ROBO1, FNBP1L, ESR1, ESD, SERPINB1, SECTM1, LAMA4, SLC2A3, PLS1, LEPR, CLDN4,
RELN, MYOF, EFEMP1, MYH11, MLPH, NELL2, NRN1, PTGS2, TBX3, PLIN2, ABCA8, DOCK9, ID4, SERPINA1, ANXA1, ITPR3, TEAD1, BTN3A1, DES, PRAME, QPCT, CST1, CCNC, PDLIM3, NT5E,
ABLIM1, RBP4, EMP2, CSGALNACT1, NIPSNAP1, CFI, AZGP1, MANSC1, NMI, TSPAN1, ARID5B, ADGRG2, SVIL, ACKR3, GSTO1, TSPAN8, RHOBTB3, PLAC8, SMC1A, AKAP12, TSPAN13, MDK, AXL, CFH, ARAP3,
TFPI, ADAMTS1, CA11, KRT18, BCHE, ADIRF, STAT6, LEF1, IER3, AHNAK2, TFPI2, PSIP1, OPHN1, CTNNB1, CAV2, ARHGAP29, DSTN, HSPB8, ELOVL2, STEAP1, FLOT1, C3, ID1, ITGA4, CD14,
CDH1, EFHC1, ANXA6, CES1, TNNT1, CD36, CCN1, ALDH1A3, HLA-DMB, SLC39A8, CKLF, IFIT1, LY6E, PLAAT4, TGM2, INPP4B, TSC22D1, TGFBI, EIF5A, PCP4, PON2, PROCR, FXYD5, WFDC2, DDIT4,
ISG15, THBS4, SCN3A, IGFBP5, GPC3, APOC1, TPBG, LGALS1, PDIA4, SYT17, FADS1, MYO1B, SCGB2A1, GLRX, MRPL57, MTMR11, IGFBP6, THBS2, ABHD2, PFKM, INSIG1, PAN2, ANXA9, LAMC1, MYL6B,
MAP2K6, IFITM1, ID3, IFI6, PALLD, ADH1B, TBC1D9, IFI44, STC1, GPX3, PLAT, MGP, AGR2, LGMN, COPS6, RBP1, FAM107A, LAMB1, FLNB, FZD6, SORD, MMD, GNG11, LXN, KRT19,
CD55, HMGN4, SLC1A1, CHI3L1, FSTL1, SCNN1A, KRT7, AP1S2, LMCD1, MSMO1, XBP1, FLRT3, IFI30, IFITM3, TMEM106C, KRT23, EDN3, WLS, MANF, HMGCS1, ELOVL5, SERPINA3, IFI44L

Down-regulated or lower (247):
ABCF3, RXRA, AP5Z1, CSF2RB, PSMD2, CREB3L1, HMG20B, CDK2AP1, DEXI, JMJD6, LSG1, NAGPA, SOWAHC, CTNS, STAT3, DHRS11, ATP9B, ADRM1, ARID4B, CLU, SPRR1B, TRAF3, JAG1, NFE2L1, TEX10,
AXIN1, RNASE3, RUNX3, SERPINI1, SELENOP, HNMT, AIM2, UAP1L1, LTF, S100A7, SIX2, FBXO11, TLE4, EIF5B, TNFRSF17, ISCA1, TGFBRAP1, UBE2Q1, LMNB2, BRD4, REXO4, CHN1, GRWD1, MAP1LC3B, IKZF1,
AZU1, CA2, MTCL1, IRF4, PRTN3, STARD7, ASB6, PTHLH, PLA2G15, RAD9A, CDC25A, TUBB4B, GPR88, TATDN2, MICALL1, MYBL1, THY1, GADD45A, KRT6A, ZZEF1, GNL2, RPS26, RELB, DAB2, GRB7,
GALNT14, DEFB1, CLP1, ATP6V0D1, LRIG1, MAMLD1, SLC35D1, TRAPPC10, DCTN5, BMP2K, BRPF1, NOP2, TXNL4B, TKTL1, CEACAM8, CXCL13, MMP8, P4HTM, PDE2A, IL6R, RRS1, SPHK1, ZCCHC2, SIK3, DUSP7,
ROGDI, PIAS4, NCBP3, KDM5D, RRAGC, KRT14, PMPCA, KLHL18, KLHL21, DEFA4, STAR, BFAR, ENPP2, NECTIN3, CRISP3, DLK1, SPIB, ELOA, CST7, AQP8, INAVA, A2M, ZNF395, CD37, PPP2R3A,
FAM117A, DDX39A, TOB1, RNASE1, ANKRD12, RAB40B, KATNB1, BPIFA1, YRDC, SIRT3, NEO1, ICAM3, NDUFV1, DDX3Y, BRMS1, TPST1, PDCD10, MAF, KRT17, NOTCH1, SHB, FDXR, FGFR4, SLC6A8, TUBB3,
GABRP, SPINK2, BHLHE41, RNF220, CKS2, FPR3, KAZN, C2CD2, DAAM2, PI4K2A, CSTA, HBD, MCOLN1, WT1, BAD, AVPI1, SIRT1, CXCL9, TLR4, FAM193A, RRP15, GAS6, ANAPC2, CHERP, CD209,
SUPV3L1, TXNDC9, NELFB, TAF5, CD74, ADO, KRT5, ARPC5L, RBM38, ZEB2, FAM53B, GEM, KLF11, SEC61B, CIZ1, SNAPC4, GNA11, VCAM1, BPI, RPS4Y1, ATP8B4, PDPK1, IGHMBP2, SEMA4C, PUF60,
SMURF1, AHSA1, NCLN, FOSL1, IPO13, ATMIN, OLFML2B, TIMM22, ZNF512B, PPFIA1, SSNA1, OTULINL, HIP1R, PTH2R, TLK2, DOCK10, XYLT1, EIF1AY, COQ8A, RALGDS, MTRR, KRT13, PLTP, SPRR3, MRPS2,
PAEP, SPINK5, ELANE, PPP1R26, KCTD5, DPYSL4, CCN3, SEC16A, BICD2, PTGDS, SLC75A1, CTSG, ECPAS, PPIF, NSMF, PRKRIP1, DPH2, NXN, SLC31A2, PPP1R16B, STAB1, CTSA
